# LJP006 HS578T 24H-mitoxantrone-0.04

Organism: Homo sapiens
Source: Enrichr library LINCS L1000 Chem Pert
Set type: genes differentially expressed after treatment with a drug or compound
Resource: https://clue.io/

Up-regulated or higher (46):
- CDKN1A (cyclin dependent kinase inhibitor 1A)
- CYB5R1 (cytochrome b5 reductase 1)
- RFC2 (replication factor C subunit 2)
- RASGRP1 (RAS guanyl releasing protein 1)
- MICB (MHC class I polypeptide-related sequence B)
- SERPINB9 (serpin family B member 9)
- LAMA3 (laminin subunit alpha 3)
- SLC27A2 (solute carrier family 27 member 2)
- MTCL1 (microtubule crosslinking factor 1)
- FHL1 (four and a half LIM domains 1)
- BIRC3 (baculoviral IAP repeat containing 3)
- CCL20 (C-C motif chemokine ligand 20)
- TATDN2 (TatD DNase domain containing 2)
- CXCL10 (C-X-C motif chemokine ligand 10)
- IGKC (immunoglobulin kappa constant)
- ITM2C (integral membrane protein 2C)
- SFN (stratifin)
- CXCL5 (C-X-C motif chemokine ligand 5)
- MTSS1 (MTSS I-BAR domain containing 1)
- HPGD (15-hydroxyprostaglandin dehydrogenase)
- CXCL3 (C-X-C motif chemokine ligand 3)
- SLC25A4 (solute carrier family 25 member 4)
- FBLN1 (fibulin 1)
- IDO1 (indoleamine 2,3-dioxygenase 1)
- SEL1L3 (SEL1L family member 3)
- CCNE2 (cyclin E2)
- GLRX (glutaredoxin)
- IGKV4-1 (immunoglobulin kappa variable 4-1)
- AKR1C3 (aldo-keto reductase family 1 member C3)
- PERP (p53 apoptosis effector related to PMP22)
- GZMA (granzyme A)
- KIF5C (kinesin family member 5C)
- TRAPPC3 (trafficking protein particle complex subunit 3)
- TNFSF10 (TNF superfamily member 10)
- GDF15 (growth differentiation factor 15)
- VNN1 (vanin 1)
- RCAN1 (regulator of calcineurin 1)
- FGFR3 (fibroblast growth factor receptor 3)
- CCL5 (C-C motif chemokine ligand 5)
- ATF5 (activating transcription factor 5)
- CXCL1 (C-X-C motif chemokine ligand 1)
- EEF1A2 (eukaryotic translation elongation factor 1 alpha 2)
- SOD2 (superoxide dismutase 2)
- NEB (nebulin)
- F2RL1 (F2R like trypsin receptor 1)
- LEF1 (lymphoid enhancer binding factor 1)

Down-regulated or lower (42):
SOBP, PEG3, PTN, RPS11, DDIT4, SDC2, TCF4, CTNND1, NFIB, PTPRK, HMOX1, AUTS2, MEIS2, LIMCH1, DLK1, SQLE, TIMP3, PLK1, ASNS, HERPUD1, SLIT2, FAM171A1, BCAT1, WWTR1, CREB3L2,
RIOX2, PLS3, TMEM45A, RPS6KA2, TNC, EPHA3, KIF20A, NR2F2, GABRP, PAN2, RUFY3, GAS1, JAM3, GLS, SCGB1A1, ENPP2, CHI3L2
